Silenced gene: MPDU1
Species: Homo sapiens
Database: CM4AI KOLF21J CRISPRi Gene Perturbation Atlas, Harmonizome

Up-regulated genes (316):
A3GALT2, ABCG4, ABHD15, ACADS, ACRBP, ACSF3, ACY1, ACY3, ADAM21, ADAMTS6, AGBL1, AIFM3, ALDH1A2, ALDH1L1, AMD1, AMH, ANKRD7, APOBEC4, APOL6, AQP10, ARHGAP33, ARHGAP39, ARHGEF15, ARHGEF38, ARID1A,
ASCL5, ATP4B, ATP8A2, ATP8B4, BAG1, BCL2L10, BHLHE41, BTC, BTG4, C11orf42, C11orf91, C1orf185, C1QTNF9, C20orf204, C2orf72, C3orf70, C5orf47, C6orf118, C8G, CACNA1E, CAMK1G, CASR, CATSPERT, CCDC136, CCDC178,
CCL25, CDHR1, CEP104, CFAP45, CHRNA10, CLDN16, CLDN9, CLPSL1, CNTF, COL5A1, CPLANE2, CPPED1, CRIP1, CSRNP1, CST1, CTAG2, CTDSPL, CTSW, CYGB, CYP2J2, CYP4A22, CYP4F22, DAND5, DCLK1, DCST2,
DEFB109B, DEFB131B, DIAPH3, DMXL1, DNAH2, DNAJC12, DRD4, DRG1, DUSP9, DYDC1, ECT2, EFCAB12, EFHB, ELANE, ENTPD3, EQTN, ERRFI1, EXOC7, FAM149B1, FAM167A, FAM178B, FAM240C, FAM24B, FAM86B2, FAM90A26,
FANCB, FBXL20, FBXO4, FCER1G, FMO3, FNDC7, FOXD1, FRK, FUT6, GABRB2, GABRR1, GABRR3, GALNT3, GARIN1A, GATA1, GBA3, GGN, GLIPR1, GOLGA8M, GOLGA8T, GP1BA, GPER1, GPR20, GPR22, GPR37L1,
GPR62, GPRASP1, GRHL2, GRIN1, GRM6, GRXCR2, GTF2A1L, HDAC11, HECTD4, HES3, HID1, HPGDS, HSPBAP1, HTR1E, IDI2, IDO2, IGFBP7, IHO1, IL17B, IL17C, IL22RA1, INCA1, INSM1, IQCN, IRF7,
ITGB3, ITPKB, JHY, KCNA5, KCNK13, KICS2, KLF8, KPNA7, LCN1, LDLRAD2, LENG1, LIN28B, LMBRD1, LOC114841035, LOC124902436, LOX, LRRTM3, LYPD5, MAB21L1, MAGIX, MAMSTR, MAPKAP1, MC5R, MED17, MEIS1,
MINAR2, MMD2, MROH6, MSMP, MTG2, MXD3, MYADML2, MYBPHL, MYOZ2, MYPN, NAT1, NFATC3, NIM1K, NLRC3, NOL3, NOS3, NPIPA8, NPIPB5, NPIPB6, NPIPB9, NPLOC4, NPRL2, NRN1, NUTM2A, OC90,
ONECUT3, OR1L8, OR4D1, OR52H1, OR56A1, OR6J1, PARP15, PAX3, PCDHA2, PCDHB13, PCDHB6, PFKFB3, PGAM4, PGBD1, PLEKHG7, PLGLB1, POU5F2, PPP1CA, PRICKLE4, PROB1, PROC, PROKR1, PROP1, PSCA, PSD4,
PSKH2, PSORS1C1, PTPN22, PTPRA, RAB11FIP3, RAD21L1, RAG2, RASGRF1, REN, RGPD4, RHBDD1, RHOJ, RHOV, RIN1, ROPN1B, RORC, RPL3L, RSF1, RTL9, S100A2, SCUBE3, SENP6, SERPINC1, SERPIND1, SFRP4,
SKA1, SLC16A3, SLC17A6, SLC22A9, SLC26A9, SLC2A9, SLC41A3, SLC6A4, SLC9A9, SNAP91, SPATC1, SPDYE17, SPEGNB, SS18, STAB2, STX2, SYCP2, SYTL5, TAS2R10, TAS2R31, TBC1D3L, TEAD4, TEKTL1, TFAP2A, TFEB,
TFF3, TIPIN, TLR6, TMEFF1, TMEM175, TMEM190, TMEM215, TMEM233, TMEM236, TMEM272, TMPPE, TMPRSS5, TNFSF13B, TP63, TRAM1L1, TRIM69, TSHB, TSSK2, TTLL13, TUBB8B, TWIST1, UMODL1, UQCC1, VPS13D, VXN,
WAS, WFDC13, YIPF7, YLPM1, ZBTB16, ZC2HC1B, ZC3H12D, ZC3H14, ZDHHC16, ZGLP1, ZNF436, ZNF514, ZNF573, ZNF774, ZNF778, ZNF804B
